# Omeprazole (sodium)_SHP-77

Organism: Homo sapiens
Source: Harmonizome dataset Tahoe Therapeutics Tahoe 100M Perturbation Atlas
Set type: drug perturbation
Association: gene-drug perturbation associations by differential expression of gene following drug perturbation
Measurement: gene expression by RNA-seq

Omeprazole (sodium) perturbation in SHP-77 cell line (Tahoe Therapeutics)

Increased expression (100):
ADARB2 MT2A GBE1 NDRG1 SGIP1 STC1 CALCA GAPDH PLOD2 HSP90AA1 DOCK5 ENO1 MCL1 CAMK1D TENM1 RORA DGKD POTEF CNTNAP2 BNIP3L VEGFA PEG10 FAT1 PLEKHA1 MCTP1
LSAMP MDGA2 ELL2 IGFBP5 PITPNC1 IGFBP2 ISG15 CHGB B2M AHR EYA2 MSN PCBP2 PAEP BACE2 FTL FAM13A SRSF11 EGLN3 ESRRG ID2 PFN1 RNASE12 MAP1B NAV1
MT1X TFF3 TMEM255B UBA52 EGFR TXNIP ABHD2 ASCL1 SPTBN1 FKBP9 PFKP RPL3 SRRM2 HLA-A RNPS1 COX5A MBNL2 NELL1 SNX14 UBE2QL1 CBX5 CPE PNISR HNRNPDL PRPF8
RPL36 RPS19 MRPS6 PRELID2 DST NIPSNAP2 RTN4 ITGAV IRS2 CEMIP DHX32 HMGB3 KCNMB3 SSRP1 RALGAPA2 KLHL29 TSPAN9 EPHA3 ZNF292 FRY NGLY1 RPL21 P4HB EIF2AK2 UQCRB

Decreased expression (100):
- HSPA5 (heat shock protein family A (Hsp70) member 5)
- HSP90B1 (heat shock protein 90 beta family member 1)
- NALF1 (NALCN channel auxiliary factor 1)
- SNAP25 (synaptosome associated protein 25)
- NKAIN2 (sodium/potassium transporting ATPase interacting 2)
- RIMS2 (regulating synaptic membrane exocytosis 2)
- ROBO1 (roundabout guidance receptor 1)
- RAD21 (RAD21 cohesin complex component)
- CNKSR3 (CNKSR family member 3)
- CACNA2D1 (calcium voltage-gated channel auxiliary subunit alpha2delta 1)
- SMYD3 (SET and MYND domain containing 3)
- PRKDC (protein kinase, DNA-activated, catalytic subunit)
- TRIO (trio Rho guanine nucleotide exchange factor)
- PDE10A (phosphodiesterase 10A)
- SYT1 (synaptotagmin 1)
- PDE4B (phosphodiesterase 4B)
- TXNRD1 (thioredoxin reductase 1)
- ZNF804A (zinc finger protein 804A)
- NIPBL (NIPBL cohesin loading factor)
- HNRNPA2B1 (heterogeneous nuclear ribonucleoprotein A2/B1)
- PTMA (prothymosin alpha)
- KCND2 (potassium voltage-gated channel subfamily D member 2)
- NBEA (neurobeachin)
- GDAP1 (ganglioside induced differentiation associated protein 1)
- NFIA (nuclear factor I A)
- TRA2A (transformer 2 alpha homolog)
- AOPEP (aminopeptidase O (putative))
- NAP1L1 (nucleosome assembly protein 1 like 1)
- FUS (FUS DNA/RNA binding protein)
- ARL6IP1 (ARL6 interacting reticulophagy regulator 1)
- TOX (thymocyte selection associated high mobility group box)
- GNL3L (G protein nucleolar 3 like)
- DYRK1A (dual specificity tyrosine phosphorylation regulated kinase 1A)
- HNRNPU (heterogeneous nuclear ribonucleoprotein U)
- DNAJC1 (DnaJ heat shock protein family (Hsp40) member C1)
- IGF1R (insulin like growth factor 1 receptor)
- ZFAND3 (zinc finger AN1-type containing 3)
- GPC6 (glypican 6)
- STAT1 (signal transducer and activator of transcription 1)
- SCFD2 (sec1 family domain containing 2)
- PCSK2 (proprotein convertase subtilisin/kexin type 2)
- SQSTM1 (sequestosome 1)
- PELI2 (pellino E3 ubiquitin protein ligase family member 2)
- STXBP5 (syntaxin binding protein 5)
- MYCBP2 (MYC binding protein 2)
- GNB1 (G protein subunit beta 1)
- PSME4 (proteasome activator subunit 4)
- STRBP (spermatid perinuclear RNA binding protein)
- TAF1D (TATA-box binding protein associated factor, RNA polymerase I subunit D)
- HNRNPD (heterogeneous nuclear ribonucleoprotein D)
- ADGRL2 (adhesion G protein-coupled receptor L2)
- KCNB2 (potassium voltage-gated channel subfamily B member 2)
- CANX (calnexin)
- TENT5A (terminal nucleotidyltransferase 5A)
- NR4A1 (nuclear receptor subfamily 4 group A member 1)
- HMGB2 (high mobility group box 2)
- TNKS (tankyrase)
- ZEB1 (zinc finger E-box binding homeobox 1)
- KHDRBS1 (KH RNA binding domain containing, signal transduction associated 1)
- GARS1 (glycyl-tRNA synthetase 1)
- ANKRD17 (ankyrin repeat domain 17)
- EXT1 (exostosin glycosyltransferase 1)
- TCF12 (transcription factor 12)
- YBX1 (Y-box binding protein 1)
- FNDC3A (fibronectin type III domain containing 3A)
- MIS18BP1 (MIS18 binding protein 1)
- EIF4G3 (eukaryotic translation initiation factor 4 gamma 3)
- RAB7A (RAB7A, member RAS oncogene family)
- RAB2A (RAB2A, member RAS oncogene family)
- JAZF1 (JAZF zinc finger 1)
- CADM1 (cell adhesion molecule 1)
- TPR (translocated promoter region, nuclear basket protein)
- TMSB4X (thymosin beta 4 X-linked)
- ASH1L (ASH1 like histone lysine methyltransferase)
- TPT1 (tumor protein, translationally-controlled 1)
- G2E3 (G2/M-phase specific E3 ubiquitin protein ligase)
- TBL1XR1 (TBL1X/Y related 1)
- NOVA1 (NOVA alternative splicing regulator 1)
- BIRC6 (baculoviral IAP repeat containing 6)
- CACNA1D (calcium voltage-gated channel subunit alpha1 D)
- EIF3H (eukaryotic translation initiation factor 3 subunit H)
- ABI2 (abl interactor 2)
- WSB1 (WD repeat and SOCS box containing 1)
- JAM3 (junctional adhesion molecule 3)
- FGF14 (fibroblast growth factor 14)
- TCF7L2 (transcription factor 7 like 2)
- IARS1 (isoleucyl-tRNA synthetase 1)
- SF3B2 (splicing factor 3b subunit 2)
- LDLRAD4 (low density lipoprotein receptor class A domain containing 4)
- MSI2 (musashi RNA binding protein 2)
- PACS1 (phosphofurin acidic cluster sorting protein 1)
- HMGB1 (high mobility group box 1)
- RPL6 (ribosomal protein L6)
- BDP1 (BDP1 general transcription factor IIIB subunit)
- RPL26 (ribosomal protein L26)
- ZMAT4 (zinc finger matrin-type 4)
- H1-0 (H1.0 linker histone)
- RPS6KC1 (ribosomal protein S6 kinase C1)
- ARID4B (AT-rich interaction domain 4B)
- GLIS3 (GLIS family zinc finger 3)
